Gene list: TRIB3 knockdown 96h MCF7
Species: Homo sapiens
Database: Enrichr library L1000 Kinase and GPCR Perturbations
Set type: genes differentially expressed after knockdown, knockout, mutation or overexpression of the named gene
Resource: https://clue.io/

Up-regulated or higher (300):
TCP10L, ADARB1, CINP, CSDC2, SBNO1, H2AP, RPL29, EDDM3A, CACNA1E, ARFIP1, PCGF1, OGFR, FOXN3-AS2, SEMA7A, ADPRH, ESPN, KISS1, RAVER2, DHX32, PDE6G, GPR162, GTPBP1, PHC3, MIA2, CNNM2,
LDAH, RPL12, RCVRN, BRSK2, RPS7, ARMC8, TSNAXIP1, SPEF1, HFE, HAND2, IFT38, SLC4A5, IQSEC2, MR1, GPR68, SNX27, TEX15, MAGEC3, POLR2A, LINC01587, GBX1, KCNA2, SLC24A2, VRK3, PDE1B,
LY6G6E, OR2H1, TRPM6, S1PR2, DNAI1, CLDN17, IL1RAPL2, CELF3, PVT1, RASGRP2, LGMN, OR1G1, TUBA8, PCDHA5, TPT1, KMT2A, RIMS2, FBXO4, PREX2, FAM182B, KIR2DL4, IFIH1, GP5, EDA2R, GRIK2,
EEF1B2, ACR, PCDHGA10, DICER1, LOC100130354, HMGB1, HTR1D, RPS6, KIR2DL3, TRMT44, CFAP46, SARS2, CDC14A, ATP1B2, SYDE1, TNP2, FOXD2, RUNX2, ABRAXAS2, TAS2R8, VPS11, POM121L2, KCNJ5, GK2, GJA9,
FAM153A, PSME1, PKM, RSPH14, CYP2U1, CST8, RAD21L1, GPX5, RPS3A, LOC145678, LINC02249, SLC19A4P, EDA, SP100, TRPC5, DNAJC16, ZNF14, PCDHGC3, FAM13B, CEP295, DDR1-DT, SAFB2, UCN, RGS6, LPAL2,
ARHGAP28, PSMB10, SMCP, FLJ21369, KIR2DS3, FAABTP, WNT2B, FMO6P, ZNF778, RPL5, OR7C1, LOC729164, ZCCHC4, KLHL28, HOXB8, SP110, KIR2DL1, ARPIN, RAB11FIP2, ARMC9, TRGV5, ZNF280B, TEX13A, OR11A1, TRD,
MYO7B, LAP3, HYDIN, PCNX2, ZNF254, CCDC87, DNAI2, CRISP1, KIR3DL1, IL12RB1, LTB4R2, FLT3LG, CROCCP3, NOVA2, RBMXL2, PRDM8, ETV7, ANKMY1, PLA2R1, GIPR, TDRKH, USP53, RBM12B-AS1, CPLANE1, RBM34,
GRIN2A, DSTYK, MIER2, CRTC1, GOLGA6A, PABPC1, PKDREJ, KIR3DS1, CRYGB, TACR1, RARB, DRD1, CEP15, KLHL35, NAA40, MTMR8, KPNA5, BARX1, TIMM50, ADRA1A, SQSTM1, MTOR, CRYBB3, XIST, PAX3,
CCDC71, MYEF2, SLC1A6, TMEM8B, RAN, AAK1, ARMH3, LINC00474, RPS16, NGDN, ZNF224, EDDM3B, LOC92249, C1orf21, MAP2K6, RPL34, IQCK, GRIP1, CDH9, SOCS1, SLC5A4, TSHZ2, WNT6, GLB1L, RPL24,
RPS28, USP46, SOS2, HIF3A, OTUD4, KIAA1654, SFI1, LGALS14, ADAM7, MIF, GLRA1, PDE6A, ASCL3, C2orf42, UTF1, TPI1, DISC1, ANGPT4, ST3GAL4, SLC4A7, LGALS13, SUGP1, MC3R, CYLC1, VPS50,
OR7E19P, IZUMO4, CCDC106, MC2R, TSKS, HNRNPA1, CBX8, CHRNA6, DVL2, PFDN6, TRPM1, CCDC30, KIF25-AS1, FUT7, EXOC6B, ZNF10, CNOT4, SPACA9, DDO, PCDHA3, SLC6A20, PSMB4, LOC100129648, EDRF1, SPAG11B,
PLAAT2, FGFR2, ZNF518A, NR5A1, KCNA1, CFTR, OR3A3, PURG, GRM1, ADAM30, ASIC3, RAD50, FSTL4, BRS3, CHST10, AIP, ZNF324B, ADAM12, COQ8B, SIGLEC8, ZKSCAN8, DUX1, CASP7, DLEC1, GCNT4

Down-regulated or lower (300):
DELEC1, CACNG1, NF2, KDSR, DTX2P1-UPK3BP1-PMS2P11, ATP6V0A2, VAMP7, BMP8B, TAS2R7, POLR3F, H4C13, GSN-AS1, CAPN11, ADAMTS20, ZNF770, CNTN5, PLAA, STOML1, ADAMTS8, LINC01711, SLC30A5, FRMD8, MYOZ3, USH2A, CFAP68,
R3HCC1, SCNN1D, OR2S2, GCM2, NECTIN1, SLC48A1, SPO11, CEP131, LMTK1, TBR1, IBA57, PDE12, ACTR5, CENPE, TAS2R16, IFNA8, NUP214, IFT54, RECQL, VDR, ADCY10, GUCA1B, FZR1, NCLN, CTAGE1,
SLC25A6, DIAPH3, CYCS, FOXP3, SLC7A10, ZFP69B, KRT19P2, AIRE, HNF1A, GPR50, FASTKD4, PPP1R3A, VHL, EXOSC1, CPNE7, KCNQ4, SENP3, GJC2, OLAH, CCDC33, SEC14L5, ADRA1B, FCGR1A, APAF1, CGREF1,
SLCO1A2, TPT1P8, PGAM2, S100A5, CLDN11, TOP3A, RASSF9, WNT8B, PRX, TFAP4, ESS2, CNTN2, ARHGAP24, TAL1, CYP2D6, KATNA1, FAM224A, ROS1, KSR1, WT1-AS, AOC4P, CSNK1E, KCNC3, PTTG2, MGC4859,
SULT4A1, NOX3, PLCH2, CD101, TRIB3, NPPA, FOXN1, ACOXL, P2RY4, CLDN14, STMN3, CABP5, ABCC9, TCF3, DGCR5, KCNB2, GARNL3, ITGB1, MAST2, PCDHB17P, GGTLC2, CHRNA4, SLC18A1, LPAR2, SCTR,
KCNH6, MYCT1, MAGEB3, KRT9, SBF1, IL5RA, TEDAR, GPT, TCL6, TUBA3D, USP49, PTH, YIPF4, NUP88, PCDHB1, PLXNA2, GIT1, RARS2, CHRNG, IFNA6, TAS2R9, CDKL5, NOP14-AS1, IGHV5-78, SYNPO2L,
SCNN1G, AGBL3, GGA3, BTC, ZNF157, OR3A2, CRACDL, XIAP, ZNF234, SMIM2, AMELX, HRC, HTR1E, MYCNOS, LOC100130741, ILF3, KRT33A, RAPSN, ZNF3, DMC1, PDE6H, CREG1, MAGEC2, RTEL1, KCNMB2,
KCNJ6, PPIF, ANP32CP, FGF6, SEMA3B, TLL1, OR2F2, TBL1Y, GYPE, PODXL2, RRH, MYRF, LRRC42, PMFBP1, C22orf31, KYAT1, FGF8, TRPA1, ZNF613, CACNB1, LMAN1L, GP6, OCLM, CCL24, GTPBP10,
PDC, CACNA1S, CT55, BPESC1, FOXE3, TUBA3C, SLC22A7, ANKRD26, ACRV1, KLF12, CHAT, EXOC7, PPEF2, NPY2R, MRPS18C, SLC22A11, ADAMTS13, MAGEB4, NEUROD4, BMP2K, RGSL1, LHCGR, FBXO40, FAM66D, KMT2D,
TUBB3, OXA1L, SMAD5-AS1, COX6C, SNX29, TLL2, AKIRIN2-AS1, LOC57399, PRIM2, REM1, PPY, GABRG3, MYO15A, PCDHA6, ZNF384, NKX6-1, ANKRD36BP2, ERC2, AP4E1, CRHR2, RECQL5, STAMBPL1, CRYGC, ANKEF1, WDR4,
KCNA4, MYL7, HNF4A, CBL, CPLX2, CYSLTR1, POU4F2, PHLDB1, E2F2, DDX54, FSHR, PDIA2, SPN, MYBPC3, BPHL, CDH20, ZFR2, SOX14, SSX3, ATP1B4, LOC100127886, ANK1, TBX6, GRAP, POLDIP2,
LDB3, ARHGAP1, PMCH, SLC25A42, IMPG2, GRIN2B, CASR, ASMT, PLEKHG3, TREX2, KLF8, HOXD9, PGAP2, ANO2, TOP3B, STK11, HAP1, SMAD4, ADGRV1, PBOV1, TMPRSS15, ATP9B, OR3A1, SEMA3D, MRE11
